Organism: Homo sapiens
Source: Enrichr library L1000 Kinase and GPCR Perturbations
Set type: genes differentially expressed after knockdown, knockout, mutation or overexpression of the named gene
Resource: https://clue.io/

Up-regulated or higher (300):
AAR2, ACSM1, ADGRB2, ADGRE3, AGMAT, ALMS1, AMELY, AMOT, ANAPC10, ANK1, ANKRD34C, AP4E1, AP5S1, APOBEC3C, ARB2A, ARFGAP1, ASPA, ATF7, ATP6V0E2, B3GNT2, BAG5, BAIAP3, BCL3, BLCAP, BMP1,
BRIP1, C1orf21, C1R, C22orf46P, CALB1, CAND1, CAPN7, CCDC88C, CCT6B, CDC42EP2, CDCA8, CDKAL1, CDKN1A, CDKN2AIP, CLDN16, CLEC7A, CNN2, COL4A4, COQ2, COQ3, COX11, CPS1, CRYBG2, CSN1S1, CTNS,
CUBN, CXCR1, CYB561D2, DAZAP1, DDC, DEFB126, DHODH, DHRS7, DIAPH3, DMC1, DNAAF2, DNAL4, DNMT3B, DOCK9, DPY19L2P2, DUS4L, DYRK3, DZANK1, EFCAB11, EIF4G2, ENTPD6, EP400, EPHA3, ERAP2, ERCC2,
ERMP1, EWSR1, FAR2, FGF18, FOXO3, FXYD1, GAGE1, GDAP1, GDF15, GLOD4, GLP2R, GLRX2, GMEB2, GPR32, GPSM2, H2AC18, H2AC4, H4C8, HACL2, HAUS5, HDAC11, HECTD4, HLA-DMA, HNRNPD, HNRNPH3,
HNRNPM, HOXA10, HSD3B1, HSPA14, HSPA1A, HYDIN, IBA57, IDI2-AS1, IER5, IFT81, IGHG1, IPO4, ITGAL, KAT7, KCNJ13, KCNK12, KCNK13, KCNV2, KDM4D, KLHL41, KRT19P2, L3MBTL1, LANCL2, LARS2, LCMT2,
LCP1, LILRA3, LINC02249, LOC100130331, LOC100507397, LOC1720, LOC729164, LPL, LRPPRC, LRRC1, MAGEH1, MAL, MAP3K6, MAP4K1, MAPKAPK5, MCTP2, MED31, MINAR1, MINDY3, MRPL2, MRPL44, MRPS14, MRPS18C, MRTFA, MST1L,
MTA1, MTIF2, MYH15, MYLK3, NAA11, NAALAD2, NACC2, NBR2, NCOR2, NDUFS6, NEURL1, NFKBIB, NFYB, NME5, NOL10, NOP14-AS1, NPR3, NPRL3, NRF1, NRG1, NRXN1, NUDT4, NUP153, NUP188, OR2S2,
OR5I1, PARG, PAX2, PDE3A, PDE4D, PDHA1, PDIA5, PEAK1, PFKFB4, PGAM1, PHF20, PHYH, PIP4K2B, PKNOX1, PMS2P3, POLR1B, PPP1R13L, PPP1R14B, PRELP, PRKAA2, PRORP, PRSS23, PSG11, PSMC6, PTPN6,
PUS1, PYGO1, RAB11FIP1, RAB5A, RAD51B, RALGAPA1, RANBP6, RASAL2, RBL1, RBM26, RBM42, RBMS2, RCL1, RDH14, RFPL3S, RGS12, RIOX1, RNF32, RPGR, RPL26, RRP12, S1PR1, SAFB, SAP30, SCAND1,
SCN11A, SCN7A, SDHAF3, SGCB, SIAH1, SIRT1, SIRT3, SLC35F6, SLC39A9, SLC44A1, SLC4A1AP, SLC4A4, SLC5A12, SLC7A6, SLC8B1, SMAD2, SND1, SOCS5, SPATA2, SPATA31F2P, SPRY2, SQOR, SRSF1, SRSF6, SSTR1,
SSX7, STK24, STX16, STXBP1, SYCE1L, SYNCRIP, TASOR, TBC1D30, TCP1, TFAM, TFDP2, THAP9, THBS4, THOC1, TLX1, TM9SF2, TMEM238L, TNFRSF14, TNNI2, TRMT9B, TTC4, TTLL5, TUBB4B, TXLNG, UBTF,
UMOD, UQCRFS1, USP4, UTP18, VAV3, VEZF1, VPS4B, WDR5B, XAB2, XPO4, YAF2, YY1, ZCCHC4, ZFP64, ZKSCAN8, ZNF174, ZNF200, ZNF391, ZNF480, ZNF518A, ZNF536, ZNF571, ZNF574, ZNF749, ZNF839

Down-regulated or lower (300):
ABCB6 ABCB8 ABI2 ACRV1 ADPGK ADTRP AKAP6 AMBN ARHGAP1 ARHGEF15 ARMC7 ARNT2 ASIC1 ASIC4 ASIP ATP2B4 ATXN7L1 B3GALT1 B4GALNT1 BAZ2A BEND5 BTN2A3P C13ORF41 C3orf36 CACNA1I
CACNG5 CAMSAP2 CASR CCDC186 CCL7 CCR6 CD63 CEACAM21 CFAP410 CHRM4 CIAO1 CIITA CLCA2 CLDN11 CLDN5 CMA1 CNGA3 CPB2 CPLX2 CRY2 CRYBA4 CRYM CWH43 CYP2C9 DDR2
DENND1B DHX38 DIO2 DNAH2 DOP1A DRICH1 E2F1 ECE1 EPO EVX1 F5 F7 FAM204A FAM20B FCAR FETUB FKBP15 FLJ11292 FLNC FNDC3A FOXN3-AS2 FRMD8 FTCD GABRQ GCKR
GJD2 GLP1R GMEB1 GNB1L GOLGA2P5 GPR3 GPR50 GRB10 GRIA4 GRIN2B GRM7 GSN-AS1 GYPE GYS2 H2BC3 HAMP HIVEP3 HLA-B HLA-DOA HPSE HTR1E HTR3B HTR7P1 IQCE ISOC2
ITIH4 JRK KCNV1 KIAA1654 KIF1C KIF5A KIR2DL1 KLF15 KLK15 KYAT1 LAMA4 LARGE1 LILRA5 LINC00652 LLGL1 LLPH LMF1 LMTK2 LOC100131510 LOC57399 LOC81691 LPA LRRC3 M6PR MAP3K13
MAP3K19 MAST2 MCFD2 MGAT3 MIER2 MMP26 MMUT MOGAT2 MORC3 MPHOSPH10 MPL MR1 MRC2 MRPL58 MSH4 MYL10 NAB1 NABP2 NAGLU NBR1 NECAB2 NMB NMT1 NOL8 NOS1
NPBWR2 NPFF NR2E1 NR6A1 NRP2 NTN3 NTSR1 NUDT7 OCA2 OCM2 OGA OPA1 OPRD1 OR12D3 OR2B2 OR3A2 OSBP2 OVGP1 OVOL1 PABPC1 PAK5 PATJ PCDHA2 PCDHA3 PCDHB1
PF4V1 PGCKA1 PGK2 PHF2 PHF24 PHLDB1 PHLPP2 PI15 PLAUR PLEKHB2 POLG PPIB PRDM11 PRKAA1 PRMT8 PRRC2C PRY PSG2 PSG6 PSG9 PSME2 PTCRA PTPN1 PVT1 RAB28
RAB40C RABL6 RAC3 RAD17 RAI1 RAPGEF5 RBPJL REG1CP RERE RFPL3 RGCC RHBDF2 RHD RHO RND3 RNF19A RNF208 RNLS ROM1 RPL28 RPS13 RPS15 RPS27 RPS6 RREB1
RSPH6A RUFY2 RUNX2 SAMD14 SAMD4B SAP130 SCN3B SDC1 SDF2 SEMA6C SEMA7A SFT2D2 SHC1 SLC14A2 SLC15A3 SLC19A4P SLC25A4 SLC30A3 SLC39A14 SLC5A2 SLC6A2 SLC7A4 SMAD9 SMIM2 SNX1
SOX14 SOX5 SP4 SPTLC1 STXBP6 TAAR5 TAB2 TACR1 TACR2 TANC2 TAOK2 TAS2R3 TAT TCF15 TCP11L1 TEX13A THRB TMEM123 TMOD1 TNFRSF9 TNPO2 TPSG1 TPT1 TRH TRIM10
TRPM6 TSPY1 TTC22 TTC23 TTC38 TTLL3 TUB TUT1 UBXN7 UCP1 UQCRC2 VPS13D WASHC4 WDR55 WHR1 ZDHHC3 ZNF136 ZNF250 ZNF280B ZNF35 ZNF493 ZNF550 ZNF771 ZNF79 ZZZ3

Set: CELSR2 knockdown 96h HCC515
